# CPC005 PC3 6H-etazolate hydrochloride-10.0

Organism: Homo sapiens
Source: Enrichr library LINCS L1000 Chem Pert
Set type: genes differentially expressed after treatment with a drug or compound
Resource: https://clue.io/

Up-regulated or higher (20):
ADH5, AKAP9, ARHGAP35, ATP8B2, AURKA, CACNA1I, CCDC40, CDC14B, CGREF1, COCH, CORO1A, DDX27, DENR, EMC7, HLF, ISG20, KAZALD1, OR7E47P, PHKB, RIMS2

Down-regulated or lower (17):
- HAVCR1 (hepatitis A virus cellular receptor 1)
- CCND1 (cyclin D1)
- CHAC1 (ChaC glutathione specific gamma-glutamylcyclotransferase 1)
- PHGDH (phosphoglycerate dehydrogenase)
- APOA1 (apolipoprotein A1)
- HDGFL3 (HDGF like 3)
- WASHC3 (WASH complex subunit 3)
- MTERF3 (mitochondrial transcription termination factor 3)
- DDB1 (damage specific DNA binding protein 1)
- BAG4 (BAG cochaperone 4)
- KIRREL1 (kirre like nephrin family adhesion molecule 1)
- TM4SF1 (transmembrane 4 L six family member 1)
- IGHM (immunoglobulin heavy constant mu)
- E2F1 (E2F transcription factor 1)
- KCND3 (potassium voltage-gated channel subfamily D member 3)
- IL6ST (interleukin 6 cytokine family signal transducer)
- H2BC8 (H2B clustered histone 8)
